Organism: Rattus norvegicus
Source: Enrichr library TG GATES 2020
Set type: genes differentially expressed in rat or human cells and tissues after a compound
Resource: https://toxico.nibiohn.go.jp/english/

Genes (238):
Acat2, Acot2, Acsl3, Acss2, Aldh1b1, ALDR5, AMD2, Ankh, Apol7a, Aqp8, Por, Arl11, Arl4a, Arrdc2, Atf4, B4galnt1, Blvra, Bnip3, Bod1l1, Btg2, Bud23, C2cd2l, Cables1, Ccdc28a, Ccl6,
Ccn2, Cd5l, Cd63, Cdc42ep4, Cdh17, Cds1, Cflar, Cirbp, Clcn6, Clec14a, Cln8, Cobl, Coq8a, Cpap, Crebrf, Creg1, Crem, Crot, Csrp1, Ctsl, Cxcl12, Cyp1a1, Cyp26a1, Cyp27a1, Cyp39a1,
Ddit3, Dhcr7, Diaph1, Dtx3l, Edem1, Eef2k, Egr1, Eif4e3, Eif4ebp2, Enc1, Epha3, Epsti1, Erg28, Extl1, Fam117b, Fam180a, Fbxo5, Fcer1g, Fcgr3a, Fdft1, Flcn, Flrt3, Fmo2, Foxo3, Gabarapl1,
Gbp2, Gbp7, GM14744, Grem2, Gsap, Gstp3, Gucy1b2, H6pd, Hamp, Hjv, Hmgcr, Hmgcs1, Hmox1, Homez, Hps4, Hsd11b2, Hsd17b6, Hsd17b7, Hspa4, Icoslg, Id2, Idi1, Igtp, Ilf3, Inhbc,
Insig1, Ints6l, Irf1, Irf9, IRGM1, Itgal, Junb, Klf11, Klf6, Kng2, Krcc1, Lap3, Lin7a, Lmcd1, LOC100910973, LOC102549203, LOC102553528, LOC102555400, LOC102557354, LOC134484068, Lpgat1, Lpin1, Lpin2, Lrrfip1, Lss,
Ly86, Lyz2, Maff, Mapk9, Mapkapk3, Mcm5, Metrnl, Mif, MINUTE, Mknk2, Msmo1, Msn, Mtss1, Mvd, Mvk, Nab2, Nadsyn1, Nfe2, Nr1i3, Nrep, Nudcd1, Nupr1, Nutf2, Oaf, Onecut1,
Pafah1b1, Pald1, Paqr7, Parp14, Parp9, Pcsk9, Pfkfb1, Pik3ap1, Pip4p1, Pkdcc, Pla2g12a, Pla2g4a, Pld1, Plin3, Plxnb1, Pmvk, Ppargc1a, Ppcs, Ppm1l, Prim1, Prkaa1, Prkcb, Prune2, Ptpdc1, Ptprc,
Pxmp4, Rasgrp2, Rassf4, Rell1, Rgs3, Rhpn2, Rin3, Rnf125, Rnf141, Rrs1-ps9, Rtn4, Sc5d, Sec22b, Secisbp2l, Sesn1, Shisa3, Shld2, Slc13a4, Slc16a6, Slc17a3, Slc17a4, Slc20a1, Slc25a23, Slc2a13, Slc34a2,
Slc38a2, Slc41a3, Smco4, Snrpa, Snx10, Spag9, Sqle, Stard13, Stard4, Sun2, Syne1, Tcea3, Tcf19, Tifab, Tlcd1, Tmem163, Tnfaip8, Top2a, Trak1, Trak2, Tsc22d1, Tspyl4, Txk, Ufl1, Unkl,
Usp18, Usp7, Vegfb, Wipi1, Xbp1, Yeats4, Zfp266, Zfp36l2, Zfp518b, Zfp612, ZFP750, Zfp958l1, Zfyve26

Gene set: 9hr gefitinib
